# K562 CEP-33779 10NM 24H

Organism: Homo sapiens
Source: Enrichr library Sciplex Drug Perturbation Signatures 2025
Set type: genes differentially expressed after treatment with a drug or compound
Resource: https://jaspar.elixir.no/

Up-regulated or higher (498):
TOMM20, CEPT1, ATXN2L, TUBA1B, PILRB, PHTF2, SCD, RPS18, EIF2AK3, MED13L, KLHDC10, DHX9, DESI2, KPNA6, KDM3B, RAPGEF5, PHGDH, SRRM2, LMBR1, ZMYND8, AMBRA1, ARHGAP4, SND1, EZR, BABAM2,
RPS28, SLF1, YWHAZ, SEC31A, STXBP5, ERICH1, DDX3X, CARS1, DSTN, COX4I1, GOLGA1, HELLS, MCM3AP, NOLC1, IMMT, NFATC2IP, KMT2A, NEB, TRIM56, ESYT2, VMP1, GART, DPP7, LAMP1, NDE1,
RBM6, TMPO, TGFB1, NBAS, DHCR24, RPL38, CNIH4, STAU1, FNDC3A, ARIH1, FLNB, RHBDD1, SEMA4B, SLC6A6, HSP90AB1, WDFY3, PGRMC2, ZFAND3, PARVB, DNAJB12, EGLN3, P4HA1, LOC112694756, KHDC4, RLF,
TMEM44, ZHX3, COP1, HECTD1, NUP214, RTF2, NEDD4L, RAP1A, HIBCH, MBTD1, SENP5, SEC62, ADNP, PDCD6IP, PKM, TRPS1, VPS72, STIM1, FARS2, G3BP2, GTF3C1, TP53RK, SPRED2, BACH2, ADAM17,
ST6GAL1, MPV17, RPL21, GDA, ILKAP, NIPBL, ZNF445, GLYR1, PHF12, SIPA1L1, HLA-E, UBE4B, KHSRP, PLIN3, IL6ST, PITPNA, ACSL3, EXOC1, COPG2, EMSY, HNRNPH1, SSR3, VASP, AARS1, TPGS1,
PDIA4, DIAPH3, VWA8, HNRNPM, CMC4, TRIM27, CCNI, ERN1, ACTN1, STT3B, RPS8, BAZ2B, ZDHHC5, H3-3B, PSMA3, GOPC, ACSM3, TLK2, SQSTM1, NVL, ECE1, DSCAM, MFAP1, ENO1, SCFD2,
PRRC2A, ROCK2, ZMYM4, RPS6KA3, GLG1, PPIP5K2, NUP160, UBL4A, FER, RNF130, LDLR, LUZP1, NETO2, TMEM120B, PRRC2B, RNGTT, TLK1, PHACTR2, BRIP1, DNAJC21, CALN1, RAD23A, CERT1, LRRC8B, BCL6,
CSNK2A2, SMCHD1, FKBP5, GABRE, STMN1, RSF1, QTMAN, TENT2, FHIT, SH3GLB1, FANCI, RPL39, INTS7, PSMD12, STON2, FDPS, PPIG, RPLP1, NFE2L1, DOCK8, USP9X, HIVEP3, SUSD1, ELOVL7, CHD6,
RSRP1, SIK2, USP40, BCL2L1, SSBP2, MDM4, IGF1, GUSB, ECPAS, CHD9, TRAP1, GABRG3, RAB6A, NR2F2, CLIC4, JAK1, LMAN1, IGF2R, PPIB, PIK3CB, CDH12, RPS11, MYLK3, CDCP1, ATP1A4,
UBE2I, HSP90B1, CDC50A, WDR43, RNF145, PSMA7, SIN3A, BNIP3L, COPA, RBBP4, TXNDC12, NPM1, RBMX, NOL3, KYNU, R3HDM1, LRIF1, P2RX1, ATM, CUX1, MAP3K5, FLOT1, MCM10, RNF216, TACC1,
RCC2, RPS23, SNRPG, ATP5MC3, VIM, OSBPL9, VPS51, PHRF1, GLO1, ERO1A, NUP62, RUNX1, PEX14, USP21, PTPRB, YARS1, MED13, ABCC4, MED15, BLTP3A, STMP1, SON, RBPJ, COX6B1, CREM,
KIF2A, SMAP1, TPM3, CCDC91, ZNF106, LARS2, DARS1, TRIR, DHCR7, PTPN1, RHOH, KRT18, MBNL1, PTPRS, ATP13A3, STX12, RAB1A, ACAD10, ITGA5, HSPA1A, CDC73, ANXA7, TNRC6C, ESYT1, TNRC6A,
P4HB, HDLBP, TXNRD1, CREB3L2, CDK17, MAP4, LONP2, PRKCE, FAF1, NLK, NRBP1, CLTC, STRIP2, TRIM24, ITPRIP, PLAGL1, SLC2A3, CNST, MAU2, ZGRF1, PPP2R5A, XPO1, PXDN, AKAP12, WSB2,
PTPRH, THRB, TOP1, BIRC6, PFKP, YY1, PLEC, AHCTF1, WDR13, CD58, NUP35, CFAP161, KIF3B, CTSH, RPL32, MAP7, SUMO2, RPL18, UBC, NOP56, RYBP, TMSB10, SDCCAG8, MNAT1, SPC24,
HMGA1, KANSL1, CRTC3, ARHGAP6, NAPG, TUBGCP4, CALU, SH3BGRL, ACTG1, DNAJC11, LMNA, TBCK, ASXL2, PCSK6, DSTYK, NANS, FBXW11, SLC23A1, SOX5, AFG2B, SERP1, RILPL1, ZMIZ1, ASPH, SASH1,
HOMER2, PSMD1, EIF3M, SLC7A11, TUSC3, ATP6V0D1, DCTN5, FBXO38, RPL5, EYA3, PRKCA, BMPR2, DCAF7, DMD, CTNNB1, CENPK, FNDC3B, RPS2, DDX46, WDR4, MAP4K3, FOXO3, CD151, VPS13B, LNPEP,
DEPDC5, NUP153, NQO2, SMG6, WASL, SERPINB9, AHNAK, STAMBP, HEATR5A, RBM15, USP1, MYL12A, PKN1, XRCC6, SP3, UBB, GCLM, DIAPH1, ANK3, ERBIN, FAM114A1, CD46, KIAA0232, MMAB, ATF6,
TAPBP, KDM5B, ITPR2, PPP2CB, AFDN, UQCRC2, RPS6, BHLHE40, LIMS1, UBE2D3, H4C8, KYAT1, CSDE1, ABCD3, DCP1A, OGA, MSMO1, G3BP1, AGO3, ALDH1A2, HSPA5, RABGAP1L, LAPTM4B, GAPDH, BPTF,
GNA11, EIF2A, PRIM2, RCC1, MYBL2, DLK1, RIOK3, SCN9A, ZNF800, BUD23, RC3H2, SMARCC2, IGF1R, POLR2L, PSMB1, TRPC4AP, ATG7, PEAK1, NKTR, GSR, TBC1D14, EMP3, AP1G1, MAP2K4, LONP1,
FAM13A, SET, AOPEP, ATP13A1, BCAT1, DDX6, RPS21, ARPC2, XRRA1, FOXP1, GOLGB1, MRPL13, ZNF592, KANSL2, PIAS1, PPP2R5C, KLF6, ATP2A3, HECTD4, VEGFA, PLA2G12A, PHF8, TNIK

Down-regulated or lower (498):
AAGAB AATF ABCA7 ABHD18 ABHD2 ABHD5 ABL1 ACACA ACBD6 ACLY ACOT7 ACSL4 ADARB1 ADCY8 ADD3 ADGRE2 AFF1 AGO1 AHCYL2 AK1 AK3 AKAP8L AKIRIN1 ANK1 ANKIB1
ANKRD11 ANKRD12 ANKRD17 ANKRD27 ANKS1A ANLN ANP32B AP3B1 APBA2 ARHGAP12 ARHGAP15 ARHGAP21 ARID1B ARID2 ARL15 ARL5A ARL6IP6 ARRB1 ASAP1 ASCC3 ATP6V0A1 AUH AURKA B4GALT5 BAZ1A
BAZ2A BBX BCOR BICD1 BIN3 BLTP2 BLVRB BMP2K BRCA1 BRWD1 BTG3 BUB1 BUB1B C1QBP CAMKMT CAMSAP1 CANX CAPNS1 CASP8AP2 CASS4 CBFA2T2 CBX5 CCAR1 CCDC137 CCDC57
CCDC66 CCDC88A CCNY CCT7 CD164 CD59 CDC42BPA CDK12 CDK13 CDK6 CENPF CENPO CEP104 CEP57 CFLAR CHD7 CHKA CIZ1 CKAP5 CLASP1 CLASP2 CLINT1 CLUH CMBL CMIP
CMTM4 CNOT10 COXFA4 CPED1 CRLF3 CSNK1A1 CSPP1 CTBP2 CYSTM1 CYTH3 D2HGDH DBF4 DCHS2 DCP2 DENND1A DGCR8 DIDO1 DIP2B DLGAP5 DNAAF9 DNAH14 DNAJC1 DNAJC5 DNAJC6 DNMT1
DNMT3B DNPEP DOCK11 DTNBP1 DYNC1H1 DYNC1LI1 DYNC2I1 E2F3 EEA1 EEF1D EFCAB14 EIF3J EIF4B ELL2 ELOF1 ELOVL6 ELP3 ENOSF1 ENOX2 EPB41 EPRS1 EPS15 ERC1 ESRRB ETFA
ETV6 EVI5 EXT1 FADS2 FAF2 FAM117A FAM135A FAM3C FANCA FANCD2 FBXL20 FBXO28 FBXO34 FGF13 FLOT2 FOXJ3 FOXK2 FXR1 FYCO1 GAB3 GALNT5 GARRE1 GATA1 GATAD2B GFOD2
GFPT1 GIGYF2 GNAQ GNAS GNGT1 GOLM2 GPBP1L1 GPC5 GSK3B HACD3 HADHA HBG1 HBG2 HCFC1 HDAC8 HEATR1 HERC1 HERC2 HLCS HM13 HNRNPA2B1 IFT140 IGF2BP2 IKZF1 INTS6
IPO5 ITCH ITGAV JAK2 JARID2 JMJD1C JPT1 KIAA1328 KIAA1586 KIF1B KIF20B KIFC1 KLF1 KLHL22 KMT2C KNL1 KNTC1 KPNB1 KRI1 KRT8 LARP1 LARP1B LCLAT1 LEPROT LIN28B
LIN52 LRBA LSG1 LSM14A LYN LYRM4 MAP3K14 MAP3K20 MARCHF7 MAZ MBNL2 MBOAT2 MDN1 MEF2C METTL8 MGAT5 MIB1 MICU1 MKLN1 MLLT10 MMS22L MPZL1 MRNIP MRPS18B MRPS27
MRPS5 MSN MUSK MVD MYO18A MYO1D NBEAL1 NCAPG2 NDC80 NDUFAF2 NEK8 NFATC3 NFIA NIPAL3 NMU NOP58 NR2C1 NR6A1 NRDC NSMAF NT5C3A NUDC NUDCD3 NUP93 NUP98
NUSAP1 OCIAD1 OGDH OLA1 OTUD7B PAFAH1B1 PALS2 PAN3 PAXBP1 PCED1B PCM1 PDCD6 PDE4A PFKFB3 PHF14 PHF20 PHKB PI4KA PIEZO1 PIP4K2A PIP5K1B PKIB PKP4 PLCB1 PLCD1
PLCL1 PNPT1 POGZ POT1 PPM1E PPM1F PPM1G PPM1H PPRC1 PRC1 PRELID2 PRKAG1 PRKD3 PRKRIP1 PRKX PRRC2C PSMD11 PSMD13 PTGFRN PTH2R PTK2B PTPN12 PTPRC PTTG1IP PUS7
QRICH1 RAB10 RAB2A RABGGTB RAI1 RALGAPA1 RASSF3 RB1CC1 RC3H1 RELN RERE RFX3 RFX7 RHOA RIPOR3 RNF111 RNF115 RNF121 RNF215 ROCK1 RORA RPL19 RPL23 RPL8 RPLP0
RPRD1A RPS29 RPS6KC1 RREB1 RSBN1L RUVBL2 RYR1 S100PBP SACK1D SACM1L SAFB SBF2 SCAND3 SCARB1 SEC11A SEC24C SETD2 SFSWAP SGMS1 SIK3 SINHCAF SKP1 SLC16A1 SLC22A4 SLC25A17
SLC25A21 SLC25A25 SLC25A37 SLC27A5 SLC35D4 SLC35F2 SLC3A2 SLCO2B1 SMAD3 SMAP2 SMARCC1 SMC1A SMC5 SMIM44 SMPD4 SMURF2 SNAP29 SNX8 SOCS5 SOS1 SPATS2 SPOP SPTLC2 SREBF2 SRMS
SRPK1 SRPK2 SS18L1 ST3GAL2 ST3GAL3 ST8SIA6 STAG2 STAT5B STRN3 STYXL1 SUSD6 SUZ12 SYNGR2 SYNRG TADA3 TAOK1 TAOK3 TBC1D5 TBCE TBL1X TBL1XR1 TCERG1 TCF12 TCF25 TEAD1
TEC TET3 TFR2 TFRC TIMP1 TJP2 TMC6 TMED10 TMEM131L TMEM135 TNFAIP8 TNKS2 TNNT1 TNPO2 TPGS2 TPST2 TRAPPC9 TRIP12 TRMU TRRAP TSEN15 TTC17 TTC21B TUBA1C TUBB
TUT4 TXLNA U2SURP UBA2 UBE2G2 UBR1 UGGT2 UPF2 USP12 USP15 USP25 USP37 USP4 USP47 USP48 VAPA VEZT VIRMA VOPP1 VRK1 VWDE WDPCP WDR27 WDR45 WDR59
WDR7 WDTC1 WRN XPC XPOT XPR1 YEATS2 ZBTB38 ZCCHC7 ZDHHC14 ZEB2 ZER1 ZFC3H1 ZFPM2 ZFYVE28 ZFYVE9 ZKSCAN1 ZNF146 ZNF207 ZNF277 ZNF566 ZNF609 ZNF654
